Organism: Mus musculus
Source: Enrichr library HDSigDB Mouse 2021
Set type: gene signatures collected for Huntington's disease research
Resource: https://www.hdinhd.org/

Genes (612):
Egr2, Copg1, Ctxn1, Spata2l, Gpt2, Dixdc1, Gprin3, Nav1, Dazap2, Lingo3, Gpr155, Smurf1, Necab1, Slc25a25, Inppl1, Mast3, Ttl, Gnao1, Mink1, Sh3rf2, Itpka, Ippk, Ddx6, Per1, Ski,
Tpm1, Rarb, Per3, Map3k12, Sbk1, Dusp18, Synpo, Cnst, Grm4, Per2, Camkk2, Htt, Ripor1, Camk2n1, Srm, Rab15, Hpcal4, Gripap1, Nomo1, Atp2b1, Ptk2b, Kdm3a, Fbxl16, Zeb1, Scn4b,
Gpm6b, Ric8b, Sertad2, Ash1l, Nr4a1, Sema7a, Gpr88, Sipa1l1, Peli2, Tnik, Egr4, Pitpnc1, Sec14l1, Arrb1, Arhgap32, Ogt, Dbp, Cnksr2, Lin7c, Rflnb, Pfkfb3, Mamld1, Tesc, Pacs1, Nr3c1,
Jade2, Dclk1, Kcnip2, Mbnl2, Sesn3, Cdh4, Syngap1, Rnf6, Foxo3, Gpr158, Smad3, Gnb5, Akap6, Phactr1, Syne1, Arf3, Ptcd1, Gas7, Synpo2, Smim10l1, Selenom, Psd, Kcnb1, Ctnna1, Pdp1,
Gpx6, Hpca, Snx13, Ubtf, Nr4a3, Ppp1r9a, Fpgt, Cnr1, Kcna4, Ankrd33b, Cbx6, Mn1, Sik2, Erc2, Efnb3, Ap1ar, Gng7, Mtpn, Rcan2, Dym, Rnf111, St8sia3, Clspn, Sh3bgrl2, Gpr83,
Kdm3b, Mtx3, Kbtbd11, Spry2, Cep104, Arpp21, Ppp1r1b, Srgap3, Grik2, Rgs14, Iqsec1, Pard3, Ablim2, Pitpnm3, Srrm2, Cdk7, Ccng2, Dusp6, Tlk1, Prr14l, Calm1, Rapgef2, Crip2, Pdzd2, Mdga2,
Lsm14a, Hecw2, Arhgef9, Midn, Mapk6, Zswim6, Mef2d, Gsdme, Mtcl1, Septin5, Cracdl, Tuba4a, Trim37, Hipk1, Ttc3, Sbno1, Cyfip2, Adcy5, Iqsec2, Zbtb11, Tle1, Zmat3, Egr3, Lmo2, Usp31,
Ngef, Lrrtm1, Add2, Rab6b, Npas2, Nrip1, Pgbd5, Sort1, Dpp8, Pde10a, Hras, Ahcyl1, Spata13, Rgs10, Ddn, Cdkl5, Mapk1, Gpcpd1, Dlgap2, Pou3f1, Pnrc1, Fbxl3, Dpy19l3, Abi3bp, Ubald1,
Stox2, Klf9, Dnajb4, Cacna2d3, Prima1, Ppp1cb, Ssbp4, Dock3, Nebl, Sorcs2, Chst1, Npas4, Kalrn, Egr1, Dab2ip, Drd2, Cplx2, Arhgap5, Atxn1, Ier5, Gzf1, Ptms, Ahnak, Tbc1d8, Kctd1,
Rmnd5b, Kcnk2, Diras2, Naa50, Zmiz1, Atp2a2, Myo18a, Cdkn1a, Rasd2, Mprip, Cdk17, Rmnd5a, Nrep, Dgkz, Septin3, Atf6, Coch, Dcaf6, Ube2d3, Itpr1, Penk, Ccnk, Hivep2, Imp4, Zbtb10,
Jcad, Zmat4, Hrk, Nhsl2, Neto1, Dnai4, Pou3f3, Ppp3cb, Hacd2, Acap3, Atf7ip, Rbm34, Myh14, Rbm39, Gpr26, Homer1, Stx1b, Agfg2, Fam168b, St8sia2, Slc8a2, Kcnj4, Dlg2, Aoah, Slc25a23,
Kcnq5, Fmnl1, Cx3cl1, Nckap1, Grm5, Zcchc14, Jup, Msl1, Slc24a2, Camk1d, Trim9, Sik1, Tmem263, Pcp4, Caln1, Cyld, Ppp3ca, Mxi1, Mapk4, Sntb2, Foxo1, Ppp4r4, Arhgap33, Foxg1, St3gal5,
Ago4, Ldlrad4, Dmtn, Tpm2, Gask1b, Pde7b, Cacnb1, Plcb1, Agap3, Tiam2, Baz1a, Aff3, Hrh3, Nr1d1, Rapgefl1, Pwwp2b, Pura, Rap1gap, Gpd1, Zc3h12c, Kazn, Sptbn2, Rhobtb2, Mxd1, Slc41a1,
Epyc, Thsd7a, Tmod2, Dusp14, Trak1, Nin, Ralgps2, Jph4, Shisa2, Mkrn1, Rgs4, Spock3, Mbd6, Pdpk1, E2f6, Tns2, Plk5, Grm1, Htr1b, Neto2, Slc10a2, Rab11fip3, Napa, Prkcz, Arl15,
Ankrd13a, Prkce, Pias1, Gxylt1, Pde4dip, Zbtb18, Etv5, Lrrc10b, Ppp3r1, Rassf3, Hlf, Elmo1, Fam163b, Ubxn2b, Kdm4b, Garem1, Nedd4l, Smad4, Ppp1r9b, Mib1, Bcl11b, Mbnl1, St6galnac5, Etnk1, Myt1l,
Add1, Sik3, Dglucy, Tjp1, Taok1, Ciart, Tcf7, Camk4, Fosl2, Inpp4a, Tnks2, Tead1, Gfod1, Fam43a, Tspoap1, Ajm1, Cic, Pde8b, Git1, Tdrp, Drd1, Wipf2, Ypel2, Nus1, Kmt2a,
Limch1, Calm2, Adora2a, Mctp1, Eya1, Tacc1, Tef, Srpk1, Ppp1r16b, Rgs20, Ckb, Chn1, Acvr1c, Wwc1, Kctd17, Zmynd8, Atp2b2, Peli1, Scn2b, Fam120a, Mbd2, Psd3, Cpne9, Khsrp, Socs7,
Ankrd35, Sh3bgrl3, Cap1, Ppp6r1, Atl2, Camkv, Fam184b, Inka2, Smarcd1, Ark2c, Rnf44, Ppp2r5a, Zmiz2, Brd4, Plcb3, Spag7, Slc4a4, Ndrg4, Pptc7, Spred2, Ubl3, Prkci, Tns1, Map3k3, Rasgrp1,
Kcnq2, Gramd1b, Arhgap20, Dusp7, Anks1b, Akap5, Epb41l1, Cacnb2, Plekha5, Gsk3b, Syndig1l, Rbfox1, Lpcat4, Nfe2l1, Mapk8ip1, Ccm2, Kdm2a, Cacng3, Ptpn5, Nacc1, Pitpnm2, Prkcb, Pde1b, Cep128, Ptpn11,
Sec14l3, Pmepa1, Fgfr1op2, Abi1, Atp1b2, Dock4, Id4, Dusp8, Celf1, Baiap2, Strn, Mlf2, Dclk3, Il17rc, Klhl2, Cacnb3, Tlnrd1, Phyhip, Scrn1, Camkk1, Bag5, Srf, Ctnnd2, Tbc1d30, Ppp1r1a,
Gsg1l, Slmap, Mark2, Ppp1r12c, Hdac11, Auts2, Ptpn4, Inpp5j, Chd4, Cdk5r1, Spred1, Bsn, Nav2, Kcnab1, Rapgef4, Ivns1abp, Sipa1l3, Trerf1, Rnf144a, Ubn2, Crebrf, Enc1, Syt2, Lzts3, Sh2d5,
Itga9, Cdk13, Foxp1, Akt2, Ppp2r5d, Rnf169, Zbtb7a, Cry1, Dennd11, Peg10, Osbpl8, Inf2, Bcr, Akap9, Shank3, Cacna1e, Kcnd2, Cttnbp2, Tsc1, Bcl2, Krt9, Rgs9, Dagla, Pdxk, Meaf6,
Ppm1f, Map6d1, Ankrd11, Coro2b, Pygm, Gucy1a2, Ago2, Atg13, Cdk19, Elmod1, Ppp1r37, Rps6ka5, Srek1, Ndfip2, Dlgap3, Zfyve28, Dnmt3a, Vps26b, Dab1, Tmem114, Zfhx2, Rilpl1, Srebf2, Ppp2r2a, Lynx1,
Arpp19, Arel1, Aebp2, Ano3, Dgkb, Rps6ka4, Hmgn1, Agap2, Wipf3, Kdm7a, Dusp1, Ube2g2, S100a10, Pacsin1, Plk2, Cit, Ppp1ca, Gna11, Trim11, Camk2b, Ahdc1, Wnt8b, Ccnd2, Rragd, Rgs7bp,
Hipk4, Dach1, Abi2, Zswim5, Ddit4l, Unc13a, Camsap1, Vrk1, Dlg4, Cipc, Abl2, Rasgef1a

Gene set: Genes Down-Regulated In dSPNs Of HdhQ170 Vs HdhQ20 PMID32681824
Study: PMID:32681824
